Organism: Homo sapiens
Source: Harmonizome dataset Tahoe Therapeutics Tahoe 100M Perturbation Atlas
Set type: drug perturbation
Association: gene-drug perturbation associations by differential expression of gene following drug perturbation
Measurement: gene expression by RNA-seq

Increased expression (100):
FN1, EEF2, MYH9, SPARC, SMAD3, HSP90AB1, DCBLD2, LDHA, ARRDC3, SERPINE1, EXT1, FLNA, PABPC1, THBS1, CD44, EDIL3, UGCG, NAMPT, HDAC9, ZMIZ1, HIF1A, LOC112694756, EGR1, IGFN1, MKI67,
HIVEP2, TIPARP, BICC1, RPL3, RPS4X, TNIP1, B2M, NR3C1, LOC102724023, IFIT2, ITGB1, TAPBP, TUBB, SYNJ2, SPTBN1, STAT1, TENT5A, PHLDB2, ETS1, ADM, IFIT3, FLNB, NCOA7, EIF2AK2, RUNX1,
NONO, VCAN, VEGFA, P4HA1, CD59, FNDC3B, COL6A3, APLP2, NEDD4L, SHB, ICAM1, CYP1B1, MX1, IL1RAP, SFTPA2, NAV2, TXNIP, ANXA2, IFIT1, PLOD2, ATP2B1, MBNL1, ATF3, PARP14, ANKS1B,
LIMA1, HPCAL1, IL6, IRAK2, CADM1, PPARD, HUWE1, NFE2L2, TBC1D8, SERPINB2, STC2, MSN, UBA6, RBFOX1, OAS3, CREB5, ZBTB38, RNF213, TOP2A, RUNX2, SDC4, NFKBIZ, PLPP6, HLA-C, FOSL1

Decreased expression (100):
- VIM (vimentin)
- HSPA5 (heat shock protein family A (Hsp70) member 5)
- TPT1 (tumor protein, translationally-controlled 1)
- KCNMA1 (potassium calcium-activated channel subfamily M alpha 1)
- HSP90B1 (heat shock protein 90 beta family member 1)
- IQCJ-SCHIP1 (IQCJ-SCHIP1 readthrough)
- IER3 (immediate early response 3)
- AKAP12 (A-kinase anchoring protein 12)
- HMGA2 (high mobility group AT-hook 2)
- FRMPD4 (FERM and PDZ domain containing 4)
- PDE10A (phosphodiesterase 10A)
- AGAP1 (ArfGAP with GTPase domain, ankyrin repeat and PH domain 1)
- RPL37A (ribosomal protein L37a)
- CDH13 (cadherin 13)
- CANX (calnexin)
- RAI14 (retinoic acid induced 14)
- SDK1 (sidekick cell adhesion molecule 1)
- RPS24 (ribosomal protein S24)
- RPS6 (ribosomal protein S6)
- RPS8 (ribosomal protein S8)
- ABCA1 (ATP binding cassette subfamily A member 1)
- IMMP2L (inner mitochondrial membrane peptidase subunit 2)
- PTMA (prothymosin alpha)
- PAPPA (pappalysin 1)
- ZMYND8 (zinc finger MYND-type containing 8)
- RPL31 (ribosomal protein L31)
- DIAPH2 (diaphanous related formin 2)
- FRMD4A (FERM domain containing 4A)
- RPS12 (ribosomal protein S12)
- AFF3 (ALF transcription elongation factor 3)
- GLIS3 (GLIS family zinc finger 3)
- UBE2E2 (ubiquitin conjugating enzyme E2 E2)
- MT2A (metallothionein 2A)
- RPLP2 (ribosomal protein lateral stalk subunit P2)
- TMEM132D (transmembrane protein 132D)
- DST (dystonin)
- WSB1 (WD repeat and SOCS box containing 1)
- TMSB10 (thymosin beta 10)
- RPL35A (ribosomal protein L35a)
- TANC2 (tetratricopeptide repeat, ankyrin repeat and coiled-coil containing 2)
- FTL (ferritin light chain)
- RPS23 (ribosomal protein S23)
- RPS29 (ribosomal protein S29)
- RPL26 (ribosomal protein L26)
- TRIO (trio Rho guanine nucleotide exchange factor)
- RPL9 (ribosomal protein L9)
- PLIN2 (perilipin 2)
- GOLGA4 (golgin A4)
- ZCCHC7 (zinc finger CCHC-type containing 7)
- MMP12 (matrix metallopeptidase 12)
- SCD (stearoyl-CoA desaturase)
- MAGI2 (membrane associated guanylate kinase, WW and PDZ domain containing 2)
- RABGEF1 (RAB guanine nucleotide exchange factor 1)
- ATRX (ATRX chromatin remodeler)
- EGFR (epidermal growth factor receptor)
- SQSTM1 (sequestosome 1)
- BNC2 (basonuclin zinc finger protein 2)
- RPS3 (ribosomal protein S3)
- ADAM12 (ADAM metallopeptidase domain 12)
- RPS16 (ribosomal protein S16)
- MYOF (myoferlin)
- RPL36A (ribosomal protein L36a)
- GPC6 (glypican 6)
- INTS6 (integrator complex subunit 6)
- SMYD3 (SET and MYND domain containing 3)
- GNB1 (G protein subunit beta 1)
- GFPT1 (glutamine--fructose-6-phosphate transaminase 1)
- IARS1 (isoleucyl-tRNA synthetase 1)
- RPL38 (ribosomal protein L38)
- PHF3 (PHD finger protein 3)
- CTSD (cathepsin D)
- ZHX2 (zinc fingers and homeoboxes 2)
- RPS27A (ribosomal protein S27a)
- DTNA (dystrobrevin alpha)
- P4HB (prolyl 4-hydroxylase subunit beta)
- RPS25 (ribosomal protein S25)
- DDIT3 (DNA damage inducible transcript 3)
- RPL7A (ribosomal protein L7a)
- AKT3 (AKT serine/threonine kinase 3)
- ATF4 (activating transcription factor 4)
- SLC38A2 (solute carrier family 38 member 2)
- TENM2 (teneurin transmembrane protein 2)
- PDE4D (phosphodiesterase 4D)
- SPDYA (speedy/RINGO cell cycle regulator family member A)
- RPL11 (ribosomal protein L11)
- P4HA2 (prolyl 4-hydroxylase subunit alpha 2)
- RPS14 (ribosomal protein S14)
- SORBS2 (sorbin and SH3 domain containing 2)
- FBXO11 (F-box protein 11)
- ITPR1 (inositol 1,4,5-trisphosphate receptor type 1)
- MACF1 (microtubule actin crosslinking factor 1)
- NAV1 (neuron navigator 1)
- BTBD9 (BTB domain containing 9)
- GBE1 (1,4-alpha-glucan branching enzyme 1)
- SOX5 (SRY-box transcription factor 5)
- RPL23 (ribosomal protein L23)
- MED13 (mediator complex subunit 13)
- ENO2 (enolase 2)
- RPL36 (ribosomal protein L36)
- CDK13 (cyclin dependent kinase 13)

Gene list: AZD1390_SNU-423
AZD1390 perturbation in SNU-423 cell line (Tahoe Therapeutics)
